Gene list: CPC006 SNGM 6H-bms-536924-11.1
Species: Homo sapiens
Database: Enrichr library LINCS L1000 Chem Pert
Set type: genes differentially expressed after treatment with a drug or compound
Resource: https://clue.io/

Up-regulated or higher (82):
KIAA0509, BRD3OS, MAP2K2, GABBR2, ITCH, CDKN2D, KDM6A, DNMT1, AKT1, CYLD, CBLL1, RAB11B, BEX4, IER3, FOXD2, NR3C1, CMAS, KLK2, ITSN2, SFRP1, ALOX5AP, ANKRD12, RBCK1, RASGRF1, IQGAP1,
KAZALD1, MTMR7, MLEC, CASKIN2, AKAP13, ABR, GPLD1, NPHP4, MSX1, DNAH3, EDA2R, MEIS3P1, NPHS2, ADAM28, INTS9, TRIM13, IDH1, WASF3, P2RY14, LSM5, PREPL, PSMB5, KCNJ9, CCND2, DYRK1B,
MARS1, ADCY9, EPOR, NBR1, NTS, IDH3A, HUS1, ARL2BP, GLRX, IDH2, ATP6V0E1, FOXO4, TM4SF1, HGF, CAST, EI24, NCR3, OLFML2B, MEAK7, NUP98, CREBBP, NRXN2, CD81, ALDH9A1, P2RY2,
CCHCR1, TP53BP1, IL25, ARID4B, EP300, NOL3, FZD9

Down-regulated or lower (119):
- AASS (aminoadipate-semialdehyde synthase)
- ABCA4 (ATP binding cassette subfamily A member 4)
- ABCA5 (ATP binding cassette subfamily A member 5)
- ABCA6 (ATP binding cassette subfamily A member 6)
- ACADL (acyl-CoA dehydrogenase long chain)
- ACRV1 (acrosomal vesicle protein 1)
- ACSBG1 (acyl-CoA synthetase bubblegum family member 1)
- ADAM23 (ADAM metallopeptidase domain 23)
- ADAMTS7 (ADAM metallopeptidase with thrombospondin type 1 motif 7)
- ADCK2 (aarF domain containing kinase 2)
- ADCY2 (adenylate cyclase 2)
- AGFG2 (ArfGAP with FG repeats 2)
- AIF1 (allograft inflammatory factor 1)
- AKR1B1 (aldo-keto reductase family 1 member B)
- AMACR (alpha-methylacyl-CoA racemase)
- APOO (apolipoprotein O)
- APOOL (apolipoprotein O like)
- ARF1 (ARF GTPase 1)
- ARHGAP25 (Rho GTPase activating protein 25)
- ARL4A (ARF like GTPase 4A)
- ATP2B4 (ATPase plasma membrane Ca2+ transporting 4)
- BLMH (bleomycin hydrolase)
- C2 (complement C2)
- CA4 (carbonic anhydrase 4)
- CALML5 (calmodulin like 5)
- CALU (calumenin)
- CAPRIN2 (caprin family member 2)
- CARMIL1 (capping protein regulator and myosin 1 linker 1)
- CCR9 (C-C motif chemokine receptor 9)
- CD8B (CD8 subunit beta)
- CDC40 (cell division cycle 40)
- CDK5R1 (cyclin dependent kinase 5 regulatory subunit 1)
- CEP131 (centrosomal protein 131)
- CEP290 (centrosomal protein 290)
- CEP85 (centrosomal protein 85)
- CHI3L1 (chitinase 3 like 1)
- CHMP6 (charged multivesicular body protein 6)
- CMA1 (chymase 1)
- COBLL1 (cordon-bleu WH2 repeat protein like 1)
- CPNE6 (copine 6)
- CYP1A1 (cytochrome P450 family 1 subfamily A member 1)
- DENR (density regulated re-initiation and release factor)
- DEPDC5 (DEP domain containing 5, GATOR1 subcomplex subunit)
- DHRS9 (dehydrogenase/reductase 9)
- DNASE1L2 (deoxyribonuclease 1 like 2)
- DOK4 (docking protein 4)
- DPP6 (dipeptidyl peptidase like 6)
- DPT (dermatopontin)
- DRAM1 (DNA damage regulated autophagy modulator 1)
- DRC4 (dynein regulatory complex subunit 4)
- DTNB (dystrobrevin beta)
- EDA (ectodysplasin A)
- EED (embryonic ectoderm development)
- EHMT1 (euchromatic histone lysine methyltransferase 1)
- EIF1B (eukaryotic translation initiation factor 1B)
- EIF2B3 (eukaryotic translation initiation factor 2B subunit gamma)
- EIF4E2 (eukaryotic translation initiation factor 4E family member 2)
- ELAVL4 (ELAV like RNA binding protein 4)
- EPO (erythropoietin)
- FADS3 (fatty acid desaturase 3)
- FAM149B1 (family with sequence similarity 149 member B1)
- FGF5 (fibroblast growth factor 5)
- FMO2 (flavin containing dimethylaniline monoxygenase 2)
- FOXO1 (forkhead box O1)
- FPR1 (formyl peptide receptor 1)
- GABPB1 (GA binding protein transcription factor subunit beta 1)
- GABRR2 (gamma-aminobutyric acid type A receptor subunit rho2)
- GAD1 (glutamate decarboxylase 1)
- GART (phosphoribosylglycinamide formyltransferase, phosphoribosylglycinamide synthetase, phosphoribosylaminoimidazole synthetase)
- GBP1 (guanylate binding protein 1)
- GFRA2 (GDNF family receptor alpha 2)
- GNA11 (G protein subunit alpha 11)
- GNA14 (G protein subunit alpha 14)
- GPD2 (glycerol-3-phosphate dehydrogenase 2)
- GTSE1 (G2 and S-phase expressed 1)
- HCN2 (hyperpolarization activated cyclic nucleotide gated potassium and sodium channel 2)
- HDAC6 (histone deacetylase 6)
- HLA-DMA (major histocompatibility complex, class II, DM alpha)
- HNRNPAB (heterogeneous nuclear ribonucleoprotein A/B)
- HTATSF1 (HIV-1 Tat specific factor 1)
- HTR3A (5-hydroxytryptamine receptor 3A)
- IKBKB (inhibitor of nuclear factor kappa B kinase subunit beta)
- IKBKE (inhibitor of nuclear factor kappa B kinase subunit epsilon)
- JPT2 (Jupiter microtubule associated homolog 2)
- KCND3 (potassium voltage-gated channel subfamily D member 3)
- LINC00652 (long independently transcribed non-coding RNA 652)
- LINC01565 (long independently transcribed non-coding RNA 1565)
- MBOAT7 (membrane bound acylglycerophosphatidylinositol O-acyltransferase MBOAT7)
- MRPL19 (mitochondrial ribosomal protein L19)
- NALF2 (NALCN channel auxiliary factor 2)
- NRF1 (nuclear respiratory factor 1)
- PGGT1B (protein geranylgeranyltransferase type I subunit beta)
- PRPF18 (pre-mRNA processing factor 18)
- PTMA (prothymosin alpha)
- RUVBL1 (RuvB like AAA ATPase 1)
- SH3BP5 (SH3 domain binding protein 5)
- SIGLEC8 (sialic acid binding Ig like lectin 8)
- SLC37A4 (solute carrier family 37 member 4)
- SMNDC1 (survival motor neuron domain containing 1)
- SMYD3 (SET and MYND domain containing 3)
- SNX13 (sorting nexin 13)
- SPICE1 (spindle and centriole associated protein 1)
- SPP1 (secreted phosphoprotein 1)
- STXBP1 (syntaxin binding protein 1)
- TCERG1 (transcription elongation regulator 1)
- TIMM9 (translocase of inner mitochondrial membrane 9)
- TRIB1 (tribbles pseudokinase 1)
- URI1 (URI1 prefoldin like chaperone)
- ZNF783 (zinc finger protein 783)
- ZNF79 (zinc finger protein 79)
- ZNHIT2 (zinc finger HIT-type containing 2)
- ZNHIT3 (zinc finger HIT-type containing 3)
- ZNHIT6 (zinc finger HIT-type containing 6)
- ZSCAN12 (zinc finger and SCAN domain containing 12)
- ZSCAN16 (zinc finger and SCAN domain containing 16)
- ZXDB (zinc finger X-linked duplicated B)
- ZXDC (ZXD family zinc finger C)
- ZYX (zyxin)
- ZZEF1 (zinc finger ZZ-type and EF-hand domain containing 1)
